Zebularine
Homo sapiens, Enrichr library LINCS L1000 Chem Pert Consensus Sigs

Set type: genes differentially expressed after treatment with a drug or compound
Resource: https://maayanlab.cloud/sigcom-lincs/#/Download

Up-regulated or higher (246):
SMARCA1, PGAM1, NPM1, CDKN3, LEFTY1, TM4SF1, NDUFB2, DPYSL3, HSPA14, SPON1, CDH1, ID1, AKAP7, SCAND1, NPY, SELENOP, MXRA7, LAPTM4B, POP4, POLR2L, WT1, SCGB2A1, POLG2, UBE2C, C7,
DLK1, MOB4, CD9, ID2, RPP40, RGS5, HSBP1, MRPL17, PAK1IP1, KCNN2, SNRPE, RRM2, TIMM10, ZBED8, MRPL23, TMEM14B, SCG5, CCL2, ATP5PB, NDC80, ATP5MG, EXOSC4, ASPN, MAD2L1, RGS4,
MYLK, PPARG, B4GAT1, PSMG1, SPC25, AP1S1, PSMA6, ASCL1, RAI2, ZBED5, MYCBP, HES1, COL3A1, TMEM14A, ACTG2, UBL3, NOP16, PI3, ADSL, TMOD1, ADRA2A, METRN, PRDX4, CXCL12, CDH19,
TIPRL, POLR3K, NUTF2, SFRP4, TIMM8B, NXT1, METTL5, TYMS, LAMP5, NOL11, CCN1, CYC1, MATN2, MAL, CAV1, ID4, DPT, GEMIN2, SPARCL1, ADORA2B, NDN, TSPAN13, MRPS11, MRPS18A, TCL1A,
CNN3, ITGAE, NAALAD2, TRHDE, MFAP4, ADH1C, SST, TSPAN4, GUCY1A1, UBE2G2, GBP1, CFI, BEX1, BIRC5, FABP5, LSM2, SRSF1, LRRN3, SIVA1, MEIS2, BUB1, CD200, PIMREG, ATP5PF, CDC42,
MIS18A, EIF4A3, PSMG2, PTGER3, OGN, CCNF, PTTG1, CXADR, ARPC5, LUM, SUCLG1, EGR3, RRP8, MRPL15, FRZB, SELENOT, S100A7, IL33, AGR2, TSPAN12, VRK1, TYRP1, MRPS12, MRPL39, SMAD3,
RANBP1, BCHE, DDX39A, PLN, COA3, RPL26L1, KIF4A, CDC7, SERPINF1, CD79B, LYRM4, LRRC17, PIGP, GJA1, PSRC1, CAPZB, KRT10, CDC20, HJURP, MRPS18B, NSG1, EEF1E1, MRPL12, CNPY3, HMMR,
MAD2L1BP, JMJD6, RIN2, TMEM126B, CDC25A, ATP5F1C, DNAAF2, SCG2, AURKB, ESR1, SNRPB2, PDSS1, RPS5, INSM1, SNRPG, AP1S2, PRSS3, MCM10, IFI6, SPARC, THBS1, PBK, RAD54B, LY6D, ISL1,
GNAS, CDK1, CTSK, NR0B1, NKX2-2, GINS2, UBL5, GPX3, PPP2R5C, SNRNP40, TIPIN, ID3, HPGD, GINS1, CKS2, DLGAP5, CHGB, PEG3, RARRES2, GZMK, ZFPM2, KPNA2, NR2F1, PARP2, LAMB1,
SNRPB, EREG, MARCKS, LMNB1, CCNE2, ANXA6, PCLAF, COPS4, SSR1, PLK1, MCTS1, CCNA2, BPHL, RBP1, CYTL1, POLE2, STK10, SSBP1, IGF1, TUBB, TXNDC9

Down-regulated or lower (242):
AFF1 DDIT3 BASP1 STC1 CCDC28A PAK1 IL2RG FPR1 CD55 RUNX1 COBL PLAAT3 ZBTB18 LARP6 ASNS SLC16A6 FGFR1 HYOU1 MDFIC ADAMTS1 MGLL MSLN OSMR TSC22D3 NTRK2
SLC7A7 POR MT1G PGGHG GRB10 PIEZO1 MICAL2 IGF2BP2 HERPUD1 CYP1B1 LTBP1 FOXO3 CHST2 AREG ATF3 SERPINE1 FXR1 SLC31A2 CBLB WIF1 KRT7 DRAM1 WNT5B PLXNA1 FTH1
FOXO4 C5AR1 HMG20B CDKN1A CALCOCO2 RPS4Y1 TPP1 NDRG1 GFPT1 SH3BP4 KRT23 SERPINA1 PTGS2 WIPI1 TNFAIP3 FOXN3 SLC7A1 SH3BP5 CEBPG CSF3R DNAJB2 RUNX3 JUND MSMO1 SEC14L1
RAB11FIP1 ADCY9 HSPA1A NFIL3 CALCOCO1 TRIB3 ABCA2 SLC3A2 IGF2R LY75 EDEM1 GLRX CUX1 IRS2 FBP1 GPR137B HMGCS1 SUSD6 ARL8B CCNG2 HSPA5 ARID1A HSPA6 EXPH5 HMOX1
SLC7A5 DHCR24 ATF4 INSIG1 GDI1 ACSL4 CD86 DPP4 BTG1 CRLF1 FADS1 TNFRSF10B CADM1 ACSL3 FOXJ3 BRD4 RHOB SIRPA CBX7 SERTAD2 CDK5RAP3 ETV5 CDK19 FADS3 SLC7A8
ITGA5 MME DNAJB9 PSAP SEL1L3 TYMP ZFP36 RPS6KA2 SFTPC PCK2 CREB3L2 PDZK1IP1 ANPEP LAP3 BHLHE41 ABL1 GNAQ PER1 SRGN TGFA SEMA4A PLXND1 AHNAK DST NPIPA1
SORBS2 COX7A1 INHBA SERINC1 GABARAPL1 SLC4A4 FNDC3B CITED2 TP63 STC2 SGK1 TNS1 COXFA4L2 DUSP5 INSR GSTA1 NPC1 SLC48A1 NUPR1 FAM117A PRSS21 TSC22D1 SOAT1 GLUL KLF4
MAPKAPK2 PICALM RASIP1 DNAJC6 DDIT4 MXI1 SLC7A11 HTATIP2 HECA SPINT1 DRC9 LAMP3 TGFBI NCF2 GADD45A MTHFD2 SLC6A8 RGCC NCOR2 WNK1 LIMCH1 SLC1A3 SOX9 CSTA ZNF185
WBP2 TIMP1 ANXA1 DAB2 SULT1C2 ITGBL1 TPM2 MAP1A WDTC1 KCNN4 APLP2 GLA TICAM1 MT1HL1 RRAGD PDLIM4 IL6 ABHD4 FYN SAT1 CA2 SLC34A2 KRT17 MAOB CDK14
SLC1A1 KLHL24 XPOT SECISBP2L FAT1 SFTPA2 MT1E FOLR1 FGR PPP1R15A WIPF2 ATP2B1 ENO2 LTBP2 IGF1R SIK1 ARHGEF2
